Gene set: Genes Changed In Mouse Microglia During Accelerated Aging PMID26001565
Species: Mus musculus
Database: Enrichr library HDSigDB Mouse 2021
Study: PMID:26001565
Set type: gene signatures collected for Huntington's disease research
Resource: https://www.hdinhd.org/

Genes (481):
Abcb4, Abhd11, Acot10, Adam9, Adgre1, Adgrg5, Adra2a, Aldh2, Amigo1, Anxa3, Anxa5, Ap3m2, Aplp2, Apobec1, Apoc1, Apoe, Arhgap24, Arl11, Armc3, Arpc1b, Asb2, Atad2, Atf3, Atp1a1, Atp2c1,
Atp6v1b2, Axl, B2m, Bbc3, Bbs9, Bcl2, Bcl9l, Bola2, Btbd1, Btbd3, Btg2, C1qb, C2, C3, C3ar1, C4b, Calm2, Capg, Cask, Casp4, Ccdc18, Ccdc86, Ccl2, Ccl3, Ccl4,
Ccl5, Ccng1, Ccr5, Ccr6, Cd164, Cd274, Cd300lf, Cd34, Cd36, Cd44, Cd48, Cd52, Cd63, Cd68, Cd69, Cd74, Cd83, Cd84, Cd9, Cdk5r1, Cdkn1a, Cdkn2aip, Cenpa, Cep170, Cep55,
Cep68, Cfb, Ch25h, Chn2, Chst1, Chst2, Ckb, Cks1b, Clec7a, Clic4, Clspn, Cmtm6, Colgalt1, Comp, Coro1c, Cotl1, Cox4i1, Cox5a, Cox5b, Cox6a1, Cox6a2, Cox6c, Cp, Csf1, Cst7,
Cstb, Ctnnd2, Ctsb, Ctsd, Ctse, Ctsh, Ctss, Ctsz, Cttnbp2nl, Cx3cr1, Cxcl10, Cxcl13, Cxcl16, Cxcl9, Cxcr4, Cyb5r1, Cybb, Daam1, Dab2, Ddah2, Dhx58, Dip2b, Dock4, Dpp7, Dusp7,
Dynlt3, Ebf3, Eef1a1, Eef1b2, Eef1d, Eef1g, Egr1, Egr2, Eif2ak2, Eif3f, Eif3h, Eif3i, Eif3k, Elmo1, Eloc, Epb41l3, Epn2, Epsti1, Ets1, F2r, Fcer1g, Fcgr2b, Fez2, Fgl2, Fth1,
Fxyd5, Gaa, Gab1, Galns, Gapdhrt2, Gbp2b, Gdpd3, Ggta1, Gimap1, Gimap6, Glb1, Glrx, Gltp, Gmpr2, Gnb4, Gnpda2, Gnptab, Golm1, Gpnmb, Gpr65, Gprasp1, Grn, Gusb, H2ac20, H2bc15,
Hbegf, Hcst, Hhex, Hif1a, Hlf, Hmgn2, Hpgd, Hspe1-rs1, Icam1, Id2, Idh2, Ier3, Ifi30, Ifi44, Ifih1, Ifit2, Ifit3, Ifitm2, Igbp1, Igf1, Igsf6, Il16, Il17ra, Il1b, Il1r1,
Iqgap1, Irf1, Irf9, Itga9, Itgax, Ivns1abp, Jam2, Jam3, Kbtbd7, Kctd12, Khdrbs3, Kif22, Klf7, Klhl7, Klhl9, Lag3, Lamp1, Lgals1, Lgals3, Lgals3bp, Lims1, Liph, Lmnb1, Lrba, Lrpap1,
Lsm4, Ly9, Maff, Magee1, Man2b1, Manba, Mansc1, Mapk14, Marcksl1, Matn1, Mbnl1, Mbnl2, Mcm5, Mcm6, Med26, Mfng, Mical3, Mif, Mkrn1, Mmd, Mmp12, Msrb2, Mvp, Mx2, Myo1b,
Myo1f, Myo9b, Naalad2, Nab1, Naca, Nap1l1, Ndufa1, Nfatc1, Nfia, Nid2, Nme1, Npc2, Npm1, Npnt, Nrarp, Nudt19, Nudt9, Numb, Oas2, Oas3, Ogfr, Olr1, Osm, P2rx4, P2ry12,
P2ry13, Pabpc1, Pak1, Pard3b, Parp14, Pbp2, Pcna, Pdgfa, Pdlim4, Pdlim5, Pdyn, Peli2, Pfdn5, Pigc, Pip4k2a, Pkib, Plau, Plcl2, Pld3, Plekha1, Plk1, Plpp6, Pnpla7, Pold1, Pole3,
Ppa1, Ppm1l, Ppp1r2, Ppp3ca, Prc1, Prdx5, Prkab1, Prkce, Psat1, Psmb9, Psme1, Ptger3, Ptpre, Pygl, Rab11fip5, Rab33b, Rab3ip, Rab6b, Rab7b, Rack1, Rai14, Rap2b, Rasgrp3, Rassf3, Rassf4,
Rbbp6, Rcn1, Reep5, Rell1, Rnase4, Rnase6, Rnf167, Rpl12, Rpl13a, Rpl17, Rpl18, Rpl24, Rpl27, Rpl27a, Rpl28, Rpl29, Rpl3, Rpl30, Rpl31, Rpl34, Rpl35rt, Rpl36a, Rpl36al, Rpl37rt, Rpl38,
Rpl39, Rpl7a, Rpl9, Rplp1rt, Rpn2, Rps10, Rps11, Rps12, Rps13, Rps14, Rps15, Rps19, Rps2, Rps21, Rps24, Rps25, Rps26, Rps27l, Rps3, Rps4x, Rps5, Rps6, Rps8, Rps9, Rras2,
Rrm1, Rrm2, Rsad2, Rtp4, Rtraf, Sall1, Sall2, Samsn1, Scpep1, Sdc3, Sec14l2, Selenoh, Selenow, Sema4b, Sema6d, Serf2, Serinc3, Serpinf1, Sesn1, Sft2d2, Sgo1, Sh3bgrl, Sh3bgrl3, Sh3pxd2b, Slamf8,
Slamf9, Slc24a3, Slc2a1, Slc2a5, Slc2a6, Slc35e3, Slc40a1, Slc44a1, Slc44a2, Slco2b1, Slfn5, Slmap, Smpdl3b, Snn, Snrpd2, Soat1, Sp100, Spp1, Srxn1, Ssr4, St14, St3gal6, Stat1, Stat2, Stk17b,
Stk26, Stmn1, Stxbp2, Tacc3, Tbc1d8, Tcf4, Tcf7l2, Tcim, Tdrkh, Tep1, Tesk1, Tgfbr1, Thyn1, Timeless, Tjp1, Tlr1, Tlr2, Tmem135, Tmem154, Tmem160, Tmem263, Tmpo, Tnfsf13b, Tnfsf8, Tnrc6b,
Tpd52, Tpi1, Tppp, Trim2, Trim25, Trim36, Trim59, Trim65, Tspan13, Tspan32, Tspyl1, Tuba1a, Tubb2a, Tubb6, Txnip, Uap1l1, Ube2l6, Uhrf1, Ung, Upk1b, Use1, Usp18, Vat1, Vcam1, Zbp1,
Zc3h15, Zcchc14, Zfas1, Zfp30, Zfp37, Zmpste24
